Organism: Homo sapiens
Source: Enrichr library LINCS L1000 Chem Pert
Set type: genes differentially expressed after treatment with a drug or compound
Resource: https://clue.io/

Up-regulated or higher (38):
- C1QTNF3 (C1q and TNF related 3)
- COL11A1 (collagen type XI alpha 1 chain)
- CAT (catalase)
- PRAME (PRAME nuclear receptor transcriptional regulator)
- CERS6 (ceramide synthase 6)
- HSD17B4 (hydroxysteroid 17-beta dehydrogenase 4)
- ALDH1A3 (aldehyde dehydrogenase 1 family member A3)
- SORD (sorbitol dehydrogenase)
- AQP1 (aquaporin 1 (Colton blood group))
- RHOQ (ras homolog family member Q)
- SPP1 (secreted phosphoprotein 1)
- UGCG (UDP-glucose ceramide glucosyltransferase)
- ABHD2 (abhydrolase domain containing 2, acylglycerol lipase)
- EPB41L3 (erythrocyte membrane protein band 4.1 like 3)
- FOXO4 (forkhead box O4)
- LYN (LYN proto-oncogene, Src family tyrosine kinase)
- BEX3 (brain expressed X-linked 3)
- SULF1 (sulfatase 1)
- FGFR3 (fibroblast growth factor receptor 3)
- PAPSS2 (3'-phosphoadenosine 5'-phosphosulfate synthase 2)
- MAP7 (microtubule associated protein 7)
- VIM (vimentin)
- ALDOB (aldolase, fructose-bisphosphate B)
- HOXC6 (homeobox C6)
- BEX1 (brain expressed X-linked 1)
- TCN1 (transcobalamin 1)
- EGR1 (early growth response 1)
- BBX (BBX high mobility group box domain containing)
- IGFBP2 (insulin like growth factor binding protein 2)
- TSPAN31 (tetraspanin 31)
- GPRC5B (G protein-coupled receptor class C group 5 member B)
- SERPINE2 (serpin family E member 2)
- FOS (Fos proto-oncogene, AP-1 transcription factor subunit)
- CFB (complement factor B)
- MYO6 (myosin VI)
- CHRDL1 (chordin like 1)
- FOSB (FosB proto-oncogene, AP-1 transcription factor subunit)
- TPD52L1 (TPD52 like 1)

Down-regulated or lower (51):
ABCA8, ARID4B, AURKA, BLCAP, CALML5, CCL5, CCNF, CDC20, CDKN1B, CEBPB, CRIP1, DKK1, DNAJB1, DYRK1A, EIF5, GOLGA8A, GOLT1B, GPRC5A, HERPUD1, HES1, HMOX1, HSPH1, ID2, ID3, IER5,
IGHM, IRS2, KAZN, KRT7, MAPK6, MAT2A, MYC, NET1, NGDN, NVL, PEG10, PEG3, PLIN2, PPL, PROM1, PTCH1, PTX3, RBM15, SCGB2A1, SCGB2A2, SLPI, SMAD7, SOX9, TIPARP, UAP1,
ZFP36L2

Gene set: LJP006 SKBR3 3H-PF-562271-10
